Organism: Homo sapiens
Source: Enrichr library LINCS L1000 Chem Pert
Set type: genes differentially expressed after treatment with a drug or compound
Resource: https://clue.io/

Up-regulated or higher (112):
AASS, ABAT, ABCA1, ADD3, AGK, AKR1C2, ALDOB, ANKRD12, APOB, APOE, ARHGAP19, ARHGAP22, ARHGEF15, ARHGEF3, ATP2C1, ATXN2L, B3GALT1, BAP1, BCORL1, BMP7, BNC2, C12orf43, CACFD1, CACYBP, CANT1,
CCDC106, CCDC144A, CCR9, CD40, CD81, CDC40, CDC45, CDHR1, CEP68, CEP97, CGGBP1, CLN3, CLN8, CLU, CMKLR1, CNMD, CRADD, CRAT, CRY2, CYP4F11, DDX18, DEXI, DNMT3L, DSG2, DSP,
DUSP22, DYRK2, EDEM3, ENSA, EP300, EPHA3, ERAP1, ERGIC3, ERLIN1, FAM149B1, FDFT1, FN1, FUT1, GFI1, GHR, GYS1, HLA-DRB4, HLF, HLTF, HSPH1, HTR5A, IGHM, INPP5D, INVS, KCND3,
KCNK7, KDM4C, LEPROTL1, LOC100170939, LOXL1, LYRM1, MAP2K4, MBNL2, MELK, METTL4, MIA2, NOC2L, ODR4, PHGDH, PKP3, PLS1, PMM2, POLD4, POP4, PROS1, PRPF18, PTK2B, RAC2, REEP5, RNF34,
RPAP1, SH3BP5, SMC1A, SPACA9, SYNGR3, TAF1A, TSPAN3, USP14, VAV3, ZNF839, ZZEF1, ZZZ3

Down-regulated or lower (95):
CCNC, CLDN18, CHML, BEND5, DNPEP, CHRD, ITGBL1, TMCO1, TACC2, CPNE3, WDR83OS, OPRM1, PRELP, MTCL1, EPRS1, IL1R1, TMT1A, DOCK9, PLCB3, RREB1, CALU, DZIP1, CHRNA4, CNPY2, SUGCT,
TBC1D31, ZXDC, PLXND1, CD55, MACF1, LBP, TCF3, IDH3A, SLC26A1, TRIM13, IDH3G, ITGB5, NT5DC2, BBIP1, ARL6IP4, CLEC5A, AURKA, APOE, ZXDB, EID1, BCLAF1, NOS3, UFM1, NUMA1, DCP1A,
KRT31, ALDH6A1, SPAG7, CRKL, COL4A6, CMPK1, AAK1, DPT, PPP2R5D, CD53, NRIP2, YRDC, FUT6, NRF1, ADCY2, CPSF7, RBCK1, CDKL5, ZNHIT3, AGPAT5, CREBBP, PHC1, NUP133, IKBKB, BMP3,
CFLAR, CNOT8, KIR3DL1, NRG1, DTNA, RADX, NRIP3, P2RY2, GORASP2, TGFBR2, OXCT1, DNTTIP2, GEMIN4, REX1BD, BCAT1, CREBZF, LRRC41, FBXW4P1, CD7, LAMB4

Gene set: CPC006 HT29 24H-BRD-K52075040-44.4
